Silenced gene: ZNF266
Species: Homo sapiens
Database: CM4AI KOLF21J CRISPRi Gene Perturbation Atlas, Harmonizome

Up-regulated genes (249):
DAPL1, OR3A1, SNAPC2, PRSS16, RAD21L1, SP5, AGR2, ARL14EPL, KISS1, PNOC, FKBP1C, GATA2, KCNA5, TLR3, FOXK1, WFDC1, TBX15, DOK3, PCDHGA3, SLC32A1, GRTP1, C14orf93, OPRK1, TNFRSF13C, CABIN1,
CRX, OOSP2, CD101, APOA2, UMODL1, SH3GL3, CIB3, RNF10, TMEM132D, CA1, MAMLD1, QRFP, KCNA1, IDI2, JHY, TTLL9, C17orf107, POP5, CRYBB3, LOC124906010, MYH13, VXN, KLHL20, CLNK, TNN,
TLE7, MESP1, TIMM23, PRG4, APMAP, BHLHA15, ISLR, PAG1, MOV10L1, INSL6, SIX6, CHRNA10, CCDC87, NUDT10, LMOD2, ZNF677, P2RY6, ECM1, CFAP65, ISY1, BTNL9, ASAH2B, SLC6A12, CCDC27, SULT1E1,
FITM1, PNLIPRP1, SIRPG, MMRN1, GFUS, GPBAR1, LRFN2, WHR1, BGN, RASGEF1B, KPNA7, TMEM52B, OC90, EMID1, PAGE4, MYF5, SLC28A1, ACP4, ALDH3B1, SERPINB7, CD6, AZGP1, IL5, C5orf58, ADAD2,
SYT15, SMPD3, DIO2, HEPN1, LOXHD1, SFI1, RPS13, CD8A, GSK3A, PCDHB10, IPO13, PCDHB8, NIBAN3, ARL5C, DPP9, SDSL, RBP4, TACSTD2, NFILZ, IFIT1B, ALX4, CLEC16A, SIX3, CD248, TMEM50A,
CUEDC2, PTPRQ, HIF1A, ZFP92, DUSP4, BUB3, SV2C, C7, TRPV2, GFAP, GBX2, DEFB131B, AMDHD1, CLDN5, RAET1E, GNG10, CALML4, SLC6A2, MACIR, FHL3, ALDH8A1, BANF2, MTTP, MYOC, HPS6,
RFPL1, GMFG, FDXACB1, TEX46, LYNX1, EPCIP, RPA4, PCSK1N, MORN1, CES4A, CITED1, GAGE10, BDKRB2, ALDH1A1, PUS7, DTX3, SMCO3, VCX, SDK2, ZNHIT6, RNASE11, RPL7, HIGD2B, NUTM2D, EBF3,
IRX1, LRRC25, CHRM1, C22orf42, DDI2, EFTUD2, FOLR2, ASTL, HNF1B, KCNA6, BSND, NANOS3, CNBP, C9, CDAN1, BIN2, SLC22A13, TNFAIP8L2-SCNM1, ASB11, C14orf119, ZNF268, LHX5, INHBB, GALNT5, MIEN1,
SLC22A16, OR10A2, TRIM50, SHISA3, C11orf87, RDH8, PF4V1, EPHB1, PLCZ1, C22orf31, XYLT2, LRRC36, SAMD5, AIPL1, PLET1, OLIG1, TMPRSS3, GOT1, TLR7, SMTNL1, PKP1, MILR1, EXOC1L, OASL, R3HDML,
ITGB2, SKP1, PSKH2, IL22RA1, GGT6, VAX2, OR6A2, RIT1, TRPV5, TMEM255B, ETNK2, SLC9A6, HMGCLL1, PDYN, CCDC154, PIK3C2G, SLC25A41, OVOL2, ADH6, CFAP157, CDH5, FPR3, H3-5, DGCR6
